Organism: Homo sapiens
Source: Enrichr library RummaGEO DrugPerturbations 2025
Set type: genes differentially expressed after treatment with a drug or compound
Resource: https://rummageo.com/

Up-regulated or higher (343):
ABCG2, ABLIM1, ACD, ADAM11, ADAMTS12, AKAP12, AKT3, ALCAM, ALDH5A1, ANKRD11, ANKRD44, ANXA3, ARHGAP17, ARID1A, ARRB2, ASTN2, ATN1, ATP1A3, B3GALNT1, BACE2, BAG3, BATF, BCAM, BCCIP, BCL2L2-PABPN1,
BCL9, BCL9L, BMP4, BRD1, BRD3, BRD4, BTRC, CACHD1, CACUL1, CAMSAP1, CASK, CASP2, CBFB, CC2D2A, CCDC6, CCDC80, CCDC88C, CCNK, CCSER2, CD302, CDV3, CHEK1, CHST3, CISH, CLASRP,
CLCN6, CLDN11, CLDN2, CMIP, CNNM1, CNNM2, CNOT1, CNOT3, COCH, COL13A1, COPS3, CORIN, COX15, CRIM1, CRISP2, CSNK1E, CSNK2A2, CTBP2, CTDSPL, CUTC, DAAM1, DACT2, DAZAP1, DBX2, DHODH,
DHX38, DIAPH2, DKK1, DLG1, DNMBP, DOCK1, DOCK11, DSG2, DUSP7, E2F8, EGR1, EIF2A, EIF4G1, ELOVL6, EMC2, EPC2, EPCAM, EVC, EYA3, FAM120A, FAM168B, FAM204A, FBXL16, FBXO25, FGFR4,
FMNL3, FOS, FOSL1, FOXJ2, FRMD4A, FYCO1, GABPB2, GAR1, GCNT1, GFOD2, GLUL, GPD1L, GPRC5B, GRIA1, GSE1, GXYLT2, HACD2, HCFC1, HCN1, HEG1, HIRA, HOXB3, HOXB9, HS6ST2, HSPA1A,
IFIT3, IGF2BP2, IL17D, INCENP, INPP4B, INPP5E, INPP5F, INSR, JCAD, KDM3B, KHDRBS3, KIAA1549, KIAA1549L, KIAA1671, KLF9, KLHL4, KMT2B, KRI1, LDB2, LONP2, LPAR3, LPCAT2, LRIG1, MAGEF1, MAP7D2,
MDC1, MDFIC, MECOM, MED12, MIDEAS, MNT, MORC4, MPG, MSANTD3-TMEFF1, MSI2, MTARC1, MTSS2, MXRA5, MYC, MYH10, MYOF, MYRF, N4BP1, NALF2, NANOS1, NANP, NCAM1, NCOA2, NDUFB5, NECTIN3,
NELL2, NETO2, NF2, NFATC1, NFIA, NFIX, NIP7, NOL8, NOL9, NOLC1, NOM1, NR2F2, NRP2, NTF3, NUDT11, NUDT13, NUDT16, NUDT9, OSBPL1A, OXSR1, P3H2, PABPN1, PAK4, PALS2, PARD6B,
PARG, PCDH7, PCDHB16, PDCD11, PDPR, PDXDC1, PER2, PHC1, PHF2, PHF8, PIGW, PIP5K1C, PKN2, PKP2, PLK2, POLR2A, POM121, POM121C, POSTN, PPP4R3A, PPP6C, PPRC1, PRKX, PRPS2, PRR12,
PRRC2A, PRRC2B, PSTPIP2, PTCH1, PTEN, PTGR2, PTPN18, PTPRG, PTPRK, RBL1, RBM20, RBM47, REPS2, RERE, RFX2, RGS4, RGS5, RHAG, RIPOR1, RIPOR3, RNF157, RNF168, RPUSD3, RRP1B, RUNX1,
SAFB2, SATB1, SCAF4, SCG2, SEC23IP, SELENON, SEMA3E, SEMA3G, SESTD1, SETD1A, SETD3, SF1, SH2B1, SH2D5, SHROOM3, SLC16A10, SLC7A6, SLCO3A1, SLIT2, SMARCA2, SNAP29, SOBP, SP100, SPARC, SPECC1L,
SPNS1, SPTLC2, SRRD, SSTR1, STK33, STRBP, SUPV3L1, SVIL, SYTL5, TAF4, TAF4B, TANC1, TBC1D4, TCAF1, TENM2, TENT4B, TET3, TFAM, TFDP2, THBS1, TIAL1, TIMM9, TIPARP, TJP2, TM4SF18,
TM9SF3, TMEM33, TMEM44, TNFSF10, TNFSF4, TNRC6C, TRAPPC6A, TSC22D2, TSPAN5, TTC7B, TXNDC16, UBP1, UBTF, UHRF1, UROS, USB1, USP13, USP54, USP7, UST, VAMP2, VIPR1, VPS26A, VTI1A, WAPL,
WASHC2A, WNK1, WWP2, XRCC1, XRCC4, YLPM1, ZBTB4, ZC3H18, ZC3H4, ZCCHC14, ZFPM1, ZIC2, ZMIZ1, ZMIZ2, ZNF142, ZNF280A, ZNF296, ZNF85

Down-regulated or lower (523):
ABCC9, ABCG1, ACP3, ACSL4, ADAM22, ADGRE2, ADGRG3, ADGRL2, AFAP1L2, AGFG1, AGO4, AGR2, AIM2, AKAP6, AKR1B10, ALDOC, ALG6, ANGPTL4, ANKIB1, ANKLE2, ANKRD55, ANTXR2, APAF1, APLP2, ARFGEF2,
ARHGAP31, ARHGAP36, ARHGEF6, ARIH1, ARL10, ARL4A, ARL4C, ARRDC3, ASIC2, ATP2B1, ATP2B4, B3GNT5, BCAR3, BCAT1, BCL11B, BDKRB1, BDKRB2, BDNF, BHLHE41, BIRC7, BMP10, BNIP2, BPIFB4, BTBD3, BTG1,
C10orf90, C14orf132, C3, C3orf80, CACNA1H, CAND1, CASD1, CASP1, CAV1, CCDC127, CCNG2, CCNT1, CD177, CD38, CD46, CD63, CD82, CDA, CDC50A, CDH6, CDK14, CDS2, CEACAM1, CEP170, CFAP69,
CH25H, CHI3L1, CHRNA9, CKMT1A, CLDN12, CLEC1B, CLMP, CLPX, CNTN6, COL1A1, COL1A2, COL22A1, COL5A3, COMMD3, CORO2A, CORO2B, CP, CPE, CPNE8, CRYBG1, CSGALNACT1, CSRNP2, CSRP1, CTSL, CTSO,
CTTNBP2NL, CXCL1, CXCL6, CXCL8, CYP1B1, CYP26B1, CYTIP, DAB2, DACH1, DAND5, DBF4, DGKB, DHRS2, DHRS9, DIXDC1, DLC1, DLX3, DMBX1, DNAJC1, DOCK7, DPP8, DPYD, DSPP, DTWD1, DUS4L-BCAP29,
DUSP6, DYRK2, E2F7, EDARADD, EDIL3, EEIG2, EGR3, ELL2, ELOVL2, EML6, ENOX2, ENTHD1, EPS8L2, ERC2, ESRP2, ESYT2, EVA1A, EVC2, F2RL1, F3, FAM107B, FAM114A1, FAM167A, FAM91A1, FANCI,
FAR2, FASN, FGA, FGF5, FGFR1OP2, FGR, FHDC1, FLRT3, FMNL3, FNDC4, FOXL1, FOXO1, FRMD4B, FRS2, FRZB, FSTL1, FZD1, FZD8, GABRA2, GAREM1, GASK1B, GBE1, GBP2, GBP4, GCLM,
GCNT2, GKN2, GLIPR1, GMNN, GNG11, GNPTAB, GORAB, GPC6, GPCPD1, GPR132, GPR37, GPSM2, GRAMD1B, GRB10, HAPLN1, HAS2, HCAR1, HEATR1, HIP1, HLA-DRB5, HMGA2, HNF1A, HNMT, HOOK2, HPGD,
HS6ST3, HSP90B1, IGFBP3, IGFBP5, IKBIP, IL13RA2, IL18, IL1R1, IL20RA, IL33, IL6ST, INHBA, INSYN2B, IPO9, IQGAP3, IRAK3, ISL2, ITGA2, ITGA5, ITPR2, IVNS1ABP, JAG1, JRKL, JUP, KBTBD2,
KCNA2, KCNK1, KCNK6, KCNMA1, KCNS3, KCTD11, KDM5B, KIAA0232, KIAA0319L, KIF4A, KLF5, KLF7, KYNU, LANCL3, LAPTM4A, LAPTM5, LEMD3, LEPROT, LGALS12, LGALS8, LGR4, LHFPL2, LMNTD1, LMO7, LOX,
LPAR1, LPXN, LRIG3, LRRC8B, LRRC8C, LRRC8D, LRRTM1, LRRTM4, LSP1, LTBP1, LTBP3, LUM, MAGEA11, MAGEA6, MAP1B, MAP3K20, MAPK13, MBNL3, MCL1, MCTP1, MED21, MFAP3, MIGA1, MINDY4, MMD,
MMP1, MPHOSPH9, MPP3, MTRR, MTSS1, MXD1, MYEOV, MYO1D, MYO1E, MYOM3, NALCN, NCOA3, NDC1, NDRG1, NES, NFKBIZ, NOX5, NPTX2, NR2C1, NR2F1, NR3C1, NRAS, NRDC, NREP, NRIP3,
NT5E, NTS, NUMB, NUP133, NUP205, NVL, OASL, ORM1, OSMR, OTULINL, OXCT1, P2RY1, P3H3, P4HA2, PAEP, PALLD, PANX1, PAPPA, PAQR5, PAWR, PCK1, PDE2A, PDE4B, PDGFB, PDGFRB,
PEG10, PFKFB4, PGM3, PGPEP1L, PHACTR2, PHF20, PHF21A, PHLDA1, PHLDA3, PHYHD1, PLAT, PLCB1, PLCL2, PLCXD1, PLEKHA8, PLS3, PMEPA1, PODXL, PON2, POPDC3, PORCN, PPFIBP1, PPP1R9A, PRICKLE2, PRKCA,
PROCR, PSD4, PTGER2, PTGS2, PTK2B, PTP4A3, PTPRH, PTPRM, PTX3, PXYLP1, QPRT, RAB31, RAB32, RAB3D, RAB8B, RACGAP1, RAI14, RALGPS1, RASGRF2, RASSF8, RGS1, RGS17, RGS2, RHOH, RHOU,
RIC1, RIC8B, RIMKLA, RIOK3, RND3, RNF144A, RNF24, RORB, ROS1, RPS6KA2, RSBN1, S100A2, S100A3, S100PBP, S1PR3, SAA2, SACK1F, SAMD9L, SCYL2, SDC1, SDC2, SEC14L4, SEC24D, SECISBP2L, SEMA3C,
SERPINA3, SERPINE1, SERPINE2, SETBP1, SGCD, SGCE, SGK1, SH3PXD2A, SHC4, SHISA4, SIPA1L2, SIRPG, SLC11A2, SLC16A6, SLC1A4, SLC25A13, SLC25A29, SLC2A12, SLC2A13, SLC2A3, SLC30A1, SLC37A3, SLC38A1, SLC38A2, SLC39A10,
SLC43A3, SLC46A2, SLC8A1, SLITRK6, SMIM14, SMIM29, SMOX, SNTB1, SNX10, SOCS5, SOCS6, SOX13, SOX4, SPECC1, SPINT2, SPOPL, SPTBN1, SRGAP1, STC1, STEAP1, STIL, STK17B, SUSD5, SV2A, SYT12,
SYT7, TACC1, TBC1D8, TBX15, TCP11L2, TDG, TDO2, TDRD15, TDRD9, TENT5A, TGFA, THRB, THSD4, TIA1, TIMELESS, TMBIM4, TMED7, TMEM154, TMEM165, TMEM233, TMEM45A, TMEM91, TMEM98, TMOD2, TMPO,
TMTC1, TMTC2, TNFAIP6, TNS1, TNXB, TP53BP1, TPM1, TRABD2B, TRIM31, TRPS1, TSHZ2, TSPAN13, TSPAN18, TSPYL5, TWSG1, UBC, UHMK1, UNC13A, USP33, VCAM1, VEZT, VLDLR, VWA3B, VWA5A, WASHC3,
WIPF1, WSB1, XPOT, YPEL4, ZBTB1, ZBTB38, ZEB2, ZFP3, ZFR, ZFYVE28, ZMYND8, ZNF175, ZNF185, ZNF217, ZNF281, ZNF3, ZNF320, ZNF326, ZNF347, ZNF395, ZNF516, ZNF740, ZNF862

Gene list: GSE202434,GSE202438 7 V 5 TALAZOPARIB HUMAN
Study: GSE202434, GSE202438
